Organism: Homo sapiens
Source: Harmonizome dataset LINCS L1000 CMAP Signatures of Differentially Expressed Genes for Small Molecules
Set type: small molecule perturbation
Association: gene-small molecule associations by differential expression of gene following small molecule perturbation
Measurement: gene expression by L1000 assay

Increased expression (70):
JCHAIN CLC GBP1 SERPINE2 ST6GALNAC5 CPB1 CFB PRKAR2B HLA-DRA DOK5 GREM1 IDO1 CSTA CDC50B PTPRK HLA-DQA1 SCGB2A2 HBE1 THY1 FCER1A PCK2 FBXL12 RNASE6 C3 SCGB1D2
HHEX PEA15 RPS5 NTS XIST HSPA4 MYBL1 NSG1 HBB WT1 CASP1 CERK IFITM1 ANXA1 CA2 S100A8 LYZ TNFSF4 CD200 CPE FRY ZFPM2 FST WNT5A NELL2
SGK1 H2BC21 CDC42EP3 FGL2 MARCKS H2BC5 1060P11.3 SERPINA1 FGFR2 CHN2 C1orf115 ID4 IGFBP5 NT5E GALNT3 FZD1 CXCL11 PTGS1 RESF1 CXCL10

Decreased expression (30):
- EIF1AY (eukaryotic translation initiation factor 1A Y-linked)
- SLC26A2 (solute carrier family 26 member 2)
- ALDH1A3 (aldehyde dehydrogenase 1 family member A3)
- ADRB2 (adrenoceptor beta 2)
- PRR7 (proline rich 7, synaptic)
- CLPTM1 (CLPTM1 regulator of GABA type A receptor forward trafficking)
- WIF1 (Wnt inhibitory factor 1)
- LIF (LIF interleukin 6 family cytokine)
- AGR2 (anterior gradient 2, protein disulphide isomerase family member)
- ABHD2 (abhydrolase domain containing 2, acylglycerol lipase)
- TIMP3 (TIMP metallopeptidase inhibitor 3)
- GPRC5A (G protein-coupled receptor class C group 5 member A)
- TM4SF1 (transmembrane 4 L six family member 1)
- NEFL (neurofilament light chain)
- DDX3Y (DEAD-box helicase 3 Y-linked)
- TUBB2B (tubulin beta 2B class IIb)
- LAMP1 (lysosome associated membrane protein 1)
- CAPNS1 (calpain small subunit 1)
- CYP1B1 (cytochrome P450 family 1 subfamily B member 1)
- S100A2 (S100 calcium binding protein A2)
- PLAC8 (placenta associated 8)
- PLEC (plectin)
- TSPAN8 (tetraspanin 8)
- SCD (stearoyl-CoA desaturase)
- ANK3 (ankyrin 3)
- CLTC (clathrin heavy chain)
- PTGES (prostaglandin E synthase)
- FABP5 (fatty acid binding protein 5)
- ARPP19 (cAMP regulated phosphoprotein 19)
- NETO2 (neuropilin and tolloid like 2)

Gene set: BRD-K04412738_tramadol_HCC515_6.0_h_10.0_um
